KDM1A_KD_GDS5055_367_mouse_adipose tissue
Mus musculus (genes given as human orthologs), Harmonizome dataset GEO Signatures of Differentially Expressed Genes for Gene Perturbations

Study: GDS5055
Link: http://www.ncbi.nlm.nih.gov/geo/query/acc.cgi?acc=GDS5055
Set type: gene perturbation
Association: gene-gene associations by differential expression of gene A following perturbation of gene B
Measurement: gene expression by microarray

Increased expression (224):
NKX3-1 TMA7 LSM2 MSRA HSPA14 KLRG2 RHCG DIABLO NEDD1 GHRH ACAP3 SNED1 KRT34 PTCHD4 IFT57 JAZF1 GTF2H3 CCIN TREML1 SLC16A11 ZEB2 GPR4 SRD5A1 TSPAN4 CABLES2
DNAJC24 SPAG16 RAPSN VEGFD MAP9 NUDT3 PNCK SPTLC3 CD2 MYL12B KLF14 ILK CADPS MOB3A MROH2B ALOX5 CATSPERQ BRWD3 PAPLN PPP1R3G ANKS4B REEP6 PPP1R14A ITGBL1 CTF1
MAP2 EEF1B2 UEVLD TEX15 ARHGEF26 CACNA1E DMP1 PIK3R5 FANCF CBY2 PCLO HCAR1 TMPRSS11D CLSPN RNF111 IGF2BP1 OMG TWIST2 RTKN2 TACR1 DLGAP2 SERPINA7 GLIPR1L1 DCT DDX23
TSPAN11 CDC42EP3 TMCC1 ERMARD SLC25A3 CREB3L3 PXN EXOSC5 CHD6 CCDC183 CREBBP KRT15 PLPP7 BECN1 FAF2 KLRD1 RPL36AL ERP44 POLR3C DCAF12 HCRTR1 GRIN2A UBE3A SGMS2 SFSWAP
NPRL3 PERP TULP1 BACH2 SLC5A7 POF1B ARL14 PRKRA KLC3 AMN1 IKZF5 DMTF1 GPR179 PSMG4 FUCA2 USP2 HDAC10 DDRGK1 MYLK3 STK32A TBC1D21 ARID4A ETV3 PRKAB1 TIMM10B
PGLYRP2 TBCA SPAG8 PEA15 PGLYRP1 LDHC THAP3 GCH1 TEKT3 CPEB1 LRRC4B GUCY2C KCTD10 CRYBG2 TOMM40L SMAD4 AGAP2 KCNK12 CDHR2 GRAP LSM7 DUSP11 PALM2AKAP2 TIMELESS YKT6
ADD2 CSNK1G3 LRRC34 ZAR1 LMCD1 RPL10 WNT3A TAC3 FAM47A MAL2 VWA2 SPG11 WNK1 OXGR1 NUTM1 PDCD4 RER1 GPR37L1 IL1RAP TTC14 SCG5 IGSF21 MAP2K6 ZNF112 RFX8
NDUFB7 PPP1R3A TRIM10 PLSCR3 ARHGEF39 PWWP2A FUBP3 CHST14 SCN7A VEZT TFPT NPAS4 SLC27A2 SERINC5 DKK3 SNRPD2 EFCAB3 CCNYL1 PRELID3B FSCN3 DNAJC5G SMC1B PDLIM4 PMPCB HTR4
TBCE DZIP1L ZC3H3 CDCA4 COL27A1 FXN TMUB2 CNGA1 BMP2 GUK1 MNX1 MPP2 SPARCL1 TMEM179 HAPLN1 INO80C ALOX15 API5 NHSL3 CHRNE ITGA10 IGSF11 MRO ZNF639

Decreased expression (232):
APOC4, FXYD6, RSPO1, IFIT2, SERPINB2, PRR9, RASSF8, VWF, TADA2A, CAPSL, CLDN19, MRPS35, RBL1, CTRL, RAD54L2, LPCAT4, SVBP, RPL6, KCNH8, PLCXD2, RAD51D, DNMT3L, CGNL1, MARCHF1, MPEG1,
POLR1F, TRPC6, CCL20, KIF15, ZNF616, KLF15, F9, TEX13B, RIPOR2, LRRC18, TAF1, GJA10, CD2BP2, ADAM20, KCNN3, GSG1L, GIP, FAM229A, MBD3, TUSC2, AGR3, MORC1, HMX1, CSF2, CLDN4,
IFNB1, GRB10, UTP14C, TCP1, GABRG1, RASL10B, UNC80, UPK3A, RHBDD3, AFAP1L1, C1QL1, F8, CTSS, DLGAP3, SAPCD2, OSBPL10, DUSP4, RBM24, HNRNPA2B1, FNDC8, CACNA1B, S1PR5, CCDC40, SLC12A1, AQP9,
LY6D, VRK3, TAAR1, SLITRK1, CRIPTO, CTSG, ATF3, FAM163A, JPH4, SDR42E1, IQCK, C8B, GCSAM, MCOLN3, CNGA4, ZNF473, AUH, RGL3, SLCO6A1, FAM120C, PRPSAP1, SNN, ZNF35, SERPINB9, MPP4,
LRRC58, GSX2, UCKL1, LARS1, ACSF3, ASPNAT, AIRE, CCL4, SLC45A3, KRTAP4-8, LRRC63, SCG3, DIP2A, MLANA, TMEM177, RSAD2, PDZRN4, STK33, CCDC63, LINGO3, OASL, HEMGN, MS4A13, KCNA1, TAGLN3,
B3GNT3, TPD52L3, PLA2G2C, ADTRP, ARHGEF11, LAT2, BFSP1, RNFT2, IFIT1, DNPH1, SH2D4B, YY1, PLPBP, ATF7, POLR2M, HDC, ICAM5, KRT78, AP1B1, RNF148, KLHDC7A, TRPV6, GHSR, PTPRN, SLC22A7,
PRDM8, AMN, BRD7, LRP8, APOE, PLAAT5, NUP210, NIPAL2, UNC45B, EVI2A, P2RY10, ASTN2, GPR174, FGF14, PNMA3, NAT2, HOXD13, TAFA5, SLC37A3, NF1, HES3, FABP6, KPRP, VDAC2, UBE2G2,
ATP8B1, SLC12A8, CCRL2, TECPR1, RAI2, RSKR, G6PC2, SPACA7, PLA2G2F, LHFPL2, MIER1, NELL1, SORT1, MAN2A2, MBLAC1, RNF139, TMEM63C, TSLP, MED18, PRPH, CXCL2, TXNL1, TRAM1, BTK, MRPL3,
OIT3, BARHL1, CEACAM20, SHANK3, ACSM1, PPT2, DNMT3B, PLEKHA3, CCR3, AP4E1, CLRN1, IL6, PSAT1, IFNA4, CRNKL1, CBLN2, LRRC2, XPO4, FGL1, GPC2, RANBP10, XIAP, IZUMO1, G6PC1, PNLIPRP2,
WDR64, PITX3, ACAP2, FAM43B, KCTD5, PTPN22, TMEM163
